Organism: Homo sapiens
Source: Enrichr library LINCS L1000 Chem Pert
Set type: genes differentially expressed after treatment with a drug or compound
Resource: https://clue.io/

Up-regulated or higher (63):
- ABCA6 (ATP binding cassette subfamily A member 6)
- ABCF2 (ATP binding cassette subfamily F member 2)
- ACBD3 (acyl-CoA binding domain containing 3)
- ADAM28 (ADAM metallopeptidase domain 28)
- ADAMTS7 (ADAM metallopeptidase with thrombospondin type 1 motif 7)
- AK2 (adenylate kinase 2)
- AMDHD2 (amidohydrolase domain containing 2)
- AOX1 (aldehyde oxidase 1)
- APOOL (apolipoprotein O like)
- ATP2A2 (ATPase sarcoplasmic/endoplasmic reticulum Ca2+ transporting 2)
- ATP2B1 (ATPase plasma membrane Ca2+ transporting 1)
- ATP5PD (ATP synthase peripheral stalk subunit d)
- BEND5 (BEN domain containing 5)
- BNC2 (basonuclin zinc finger protein 2)
- C6orf62 (chromosome 6 open reading frame 62)
- CACNA1D (calcium voltage-gated channel subunit alpha1 D)
- CALU (calumenin)
- CAST (calpastatin)
- CBLL1 (Cbl proto-oncogene like 1)
- CCDC15 (coiled-coil domain containing 15)
- CCL8 (C-C motif chemokine ligand 8)
- CDC25B (cell division cycle 25B)
- CDC42EP1 (CDC42 effector protein 1)
- CREB1 (cAMP responsive element binding protein 1)
- DCAF6 (DDB1 and CUL4 associated factor 6)
- DCAF8 (DDB1 and CUL4 associated factor 8)
- DIPK2B (divergent protein kinase domain 2B)
- DNAH6 (dynein axonemal heavy chain 6)
- DTL (denticleless E3 ubiquitin protein ligase adapter)
- DUSP2 (dual specificity phosphatase 2)
- DUSP22 (dual specificity phosphatase 22)
- EHD1 (EH domain containing 1)
- EID1 (EP300 interacting inhibitor of differentiation 1)
- EIF1AX (eukaryotic translation initiation factor 1A X-linked)
- EIF4G3 (eukaryotic translation initiation factor 4 gamma 3)
- ESR1 (estrogen receptor 1)
- FAM184A (family with sequence similarity 184 member A)
- FERMT2 (FERM domain containing kindlin 2)
- GAPDH (glyceraldehyde-3-phosphate dehydrogenase)
- GGA2 (golgi associated, gamma adaptin ear containing, ARF binding protein 2)
- GREM2 (gremlin 2, DAN family BMP antagonist)
- GUCY1B2 (guanylate cyclase 1 soluble subunit beta 2 (pseudogene))
- H2AC11 (H2A clustered histone 11)
- HDGFL3 (HDGF like 3)
- IGF1R (insulin like growth factor 1 receptor)
- IL1R2 (interleukin 1 receptor type 2)
- IPO4 (importin 4)
- IPPK (inositol-pentakisphosphate 2-kinase)
- IREB2 (iron responsive element binding protein 2)
- KCNJ12 (potassium inwardly rectifying channel subfamily J member 12)
- KLRC3 (killer cell lectin like receptor C3)
- LILRB3 (leukocyte immunoglobulin like receptor B3)
- MAN2B1 (mannosidase alpha class 2B member 1)
- MTCL1 (microtubule crosslinking factor 1)
- NCK2 (NCK adaptor protein 2)
- NFIB (nuclear factor I B)
- PSMD10 (proteasome 26S subunit, non-ATPase 10)
- PSMF1 (proteasome inhibitor subunit 1)
- RPS5 (ribosomal protein S5)
- SPAG7 (sperm associated antigen 7)
- STK10 (serine/threonine kinase 10)
- YKT6 (YKT6 vesicular SNARE protein)
- ZSCAN18 (zinc finger and SCAN domain containing 18)

Down-regulated or lower (87):
- CHD8 (chromodomain helicase DNA binding protein 8)
- KIFBP (kinesin family binding protein)
- CDC14A (cell division cycle 14A)
- RAC2 (Rac family small GTPase 2)
- QTMAN (queuosine-tRNA mannosyltransferase)
- AAGAB (alpha and gamma adaptin binding protein)
- DOCK6 (dedicator of cytokinesis 6)
- ITGA2 (integrin subunit alpha 2)
- ARFIP1 (ARF interacting protein 1)
- EBP (EBP cholestenol delta-isomerase)
- FDFT1 (farnesyl-diphosphate farnesyltransferase 1)
- CEP72 (centrosomal protein 72)
- BCLAF1 (BCL2 associated transcription factor 1)
- GPLD1 (glycosylphosphatidylinositol specific phospholipase D1)
- DMWD (DM1 locus, WD repeat containing)
- HTT (huntingtin)
- NOS2 (nitric oxide synthase 2)
- ALOX12 (arachidonate 12-lipoxygenase, 12S type)
- ANKRD12 (ankyrin repeat domain 12)
- DRP2 (dystrophin related protein 2)
- NPR1 (natriuretic peptide receptor 1)
- HAVCR1 (hepatitis A virus cellular receptor 1)
- BCAR3 (BCAR3 adaptor protein, NSP family member)
- ADCY9 (adenylate cyclase 9)
- CAPN10 (calpain 10)
- NR4A3 (nuclear receptor subfamily 4 group A member 3)
- LARP1 (La ribonucleoprotein 1, translational regulator)
- CAP2 (cyclase associated actin cytoskeleton regulatory protein 2)
- POP4 (POP4 ribonuclease P/MRP subunit)
- GTF2H3 (general transcription factor IIH subunit 3)
- HTR5A (5-hydroxytryptamine receptor 5A)
- CCNF (cyclin F)
- OR10J1 (olfactory receptor family 10 subfamily J member 1)
- CNOT3 (CCR4-NOT transcription complex subunit 3)
- CWC25 (CWC25 spliceosome associated protein)
- CEACAM3 (CEA cell adhesion molecule 3)
- CDH18 (cadherin 18)
- IFI44L (interferon induced protein 44 like)
- BIRC2 (baculoviral IAP repeat containing 2)
- TCF3 (transcription factor 3)
- CHRNA4 (cholinergic receptor nicotinic alpha 4 subunit)
- ARHGEF40 (Rho guanine nucleotide exchange factor 40)
- NOSIP (nitric oxide synthase interacting protein)
- PHGDH (phosphoglycerate dehydrogenase)
- ACSBG1 (acyl-CoA synthetase bubblegum family member 1)
- VIPAS39 (VPS33B interacting protein, apical-basolateral polarity regulator, spe-39 homolog)
- ASB1 (ankyrin repeat and SOCS box containing 1)
- FASTKD5 (FASTK mitochondrial RNA regulator 5)
- IL21R (interleukin 21 receptor)
- PTPN1 (protein tyrosine phosphatase non-receptor type 1)
- TFDP1 (transcription factor Dp-1)
- EIF2S1 (eukaryotic translation initiation factor 2 subunit alpha)
- CYB5R2 (cytochrome b5 reductase 2)
- CA14 (carbonic anhydrase 14)
- PIGB (phosphatidylinositol glycan anchor biosynthesis class B)
- TP53BP2 (tumor protein p53 binding protein 2)
- EYA2 (EYA transcriptional coactivator and phosphatase 2)
- ACADL (acyl-CoA dehydrogenase long chain)
- ADGRE3 (adhesion G protein-coupled receptor E3)
- SLC14A2 (solute carrier family 14 member 2)
- CDKN2D (cyclin dependent kinase inhibitor 2D)
- CNOT8 (CCR4-NOT transcription complex subunit 8)
- AGK (acylglycerol kinase)
- NOTCH2 (notch receptor 2)
- ARHGAP22 (Rho GTPase activating protein 22)
- FXYD3 (FXYD domain containing ion transport regulator 3)
- CLN8 (CLN8 transmembrane ER and ERGIC protein)
- ARHGAP26 (Rho GTPase activating protein 26)
- COA1 (cytochrome c oxidase assembly factor 1)
- EPOR (erythropoietin receptor)
- TOX (thymocyte selection associated high mobility group box)
- RC3H2 (ring finger and CCCH-type domains 2)
- AREG (amphiregulin)
- LINC00574 (long independently transcribed non-coding RNA 574)
- EZH2 (enhancer of zeste 2 polycomb repressive complex 2 subunit)
- CST8 (cystatin 8)
- TDP2 (tyrosyl-DNA phosphodiesterase 2)
- ERG28 (ergosterol biosynthesis 28 homolog)
- TOP2A (DNA topoisomerase II alpha)
- STAT5B (signal transducer and activator of transcription 5B)
- MTERF3 (mitochondrial transcription termination factor 3)
- CCDC30 (coiled-coil domain containing 30)
- CYP51A1 (cytochrome P450 family 51 subfamily A member 1)
- AKT1 (AKT serine/threonine kinase 1)
- ATP2C1 (ATPase secretory pathway Ca2+ transporting 1)
- OXCT1 (3-oxoacid CoA-transferase 1)
- ATP6V1C1 (ATPase H+ transporting V1 subunit C1)

Gene list: CPC006 A375 24H-sb 216763-10.0
